Organism: Homo sapiens
Source: Enrichr library LINCS L1000 Chem Pert
Set type: genes differentially expressed after treatment with a drug or compound
Resource: https://clue.io/

Up-regulated or higher (213):
A2M, ACKR3, ADCY1, ADD3, ADIRF, ALDH5A1, ANGPTL2, ANO1, AP3S1, ASAH1, ASPN, ATF3, BHLHE40, BLNK, C1QA, C1QB, C2, C3AR1, CA2, CADM1, CCL18, CCL20, CCL4, CCL5, CCL8,
CD200, CD74, CDH11, CDK5R1, CEBPD, CERS6, CFD, CFI, CHI3L1, CHPF, CHST1, CLEC2B, CLU, COL10A1, COL11A1, COL1A2, COL21A1, COL3A1, COL4A5, COL5A2, COL6A1, COL6A2, COL6A3, COLEC12, COXFA4L2,
CP, CPE, CRABP1, CSTA, CTSK, CXCL10, CXCL13, CXCL9, CXCR4, CYBB, CYP27B1, CYP2J2, DHRS3, DKK3, DLK1, ECM1, EFHC2, EGFL6, EGR1, EIF5A, ELANE, ENPP2, EPAS1, EPHX1, ERAP1,
F13A1, FBN2, FCER1G, FCGR1BP, FEZ1, FKBP9, FLT1, FOLR1, FOS, FOSB, FRZB, FXYD3, GAD1, GLT8D2, GLUL, GM2A, GPM6A, GPNMB, GSN, GUSBP3, H1-2, H2BC21, H2BC5, HES1, HEY1,
HLA-DQA1, HMGN5, HSD11B1, HSP90B1, HTRA1, IDS, IFI6, IFITM1, IFITM3, IGFBP5, IGL, IL13RA2, IL1A, ISYNA1, ITFG1, ITGAM, ITM2A, JAG1, KCNJ2, KCNMA1, KMO, LAMP2, LAMP3, LAPTM5, LDB2,
LDOC1, LOC100272216, LTBP1, LYZ, MAGEA3, MAGEA6, METRN, MME, MMP9, MS4A4A, MSR1, MXRA5, NCF2, NELL2, NID1, NMU, NR4A2, NTS, NUCB1, OBSL1, PCLO, PCOLCE2, PCSK1, PDGFRA, PDZD2,
PEG3, PLAGL1, PLD3, PLPPR4, PLTP, PLVAP, PLXNA1, PPT1, PRAME, PRKAR2B, PRSS21, PRTN3, PTPRC, RCAN2, RGCC, RGS1, RGS16, RNASET2, S100A8, S100A9, SCG5, SCPEP1, SELENOP, SERPINA1, SERPINA5,
SERPINF1, SERPING1, SH3BGRL, SIK1, SLC15A3, SLC2A3, SLC6A8, SNX10, SPARCL1, SPDEF, SSPN, STC1, SULF1, TBC1D9B, TCTN1, TFAP2A, TGFB1, THBS2, TIMP3, TMEM158, TMEM45A, TMSB15A, TNFAIP3, TPP1, TPSAB1,
TRBC1, TREM2, TTC3, TWIST1, TYROBP, VAMP2, VSIG4, VSNL1, XCL1, XIST, ZNF264, ZNF331, ZNF91

Down-regulated or lower (109):
- ABL1 (ABL proto-oncogene 1, non-receptor tyrosine kinase)
- ADGRG2 (adhesion G protein-coupled receptor G2)
- AIMP2 (aminoacyl tRNA synthetase complex interacting multifunctional protein 2)
- AKR1B10 (aldo-keto reductase family 1 member B10)
- AMD1 (adenosylmethionine decarboxylase 1)
- APOBEC3B (apolipoprotein B mRNA editing enzyme catalytic subunit 3B)
- ARPC5L (actin related protein 2/3 complex subunit 5 like)
- ASF1A (anti-silencing function 1A histone chaperone)
- ATP1B1 (ATPase Na+/K+ transporting subunit beta 1)
- AURKA (aurora kinase A)
- CALM1 (calmodulin 1)
- CCNA2 (cyclin A2)
- CCNB2 (cyclin B2)
- CD24 (CD24 molecule)
- CD59 (CD59 molecule (CD59 blood group))
- CDC20 (cell division cycle 20)
- CDC25B (cell division cycle 25B)
- CDK1 (cyclin dependent kinase 1)
- CENPA (centromere protein A)
- CENPU (centromere protein U)
- CKS2 (CDC28 protein kinase regulatory subunit 2)
- CLTA (clathrin light chain A)
- COA3 (cytochrome c oxidase assembly factor 3)
- CRYAB (crystallin alpha B)
- CSE1L (chromosome segregation 1 like)
- DCK (deoxycytidine kinase)
- DKK1 (dickkopf Wnt signaling pathway inhibitor 1)
- DLC1 (DLC1 Rho GTPase activating protein)
- DLGAP5 (DLG associated protein 5)
- DNAJB1 (DnaJ heat shock protein family (Hsp40) member B1)
- DNAJC9 (DnaJ heat shock protein family (Hsp40) member C9)
- EIF5A (eukaryotic translation initiation factor 5A)
- FBL (fibrillarin rRNA 2'-O-methyltransferase)
- FZD7 (frizzled class receptor 7)
- GLOD4 (glyoxalase domain containing 4)
- GRSF1 (G-rich RNA sequence binding factor 1)
- H2AX (H2A.X variant histone)
- HMGCS1 (3-hydroxy-3-methylglutaryl-CoA synthase 1)
- HOXA5 (homeobox A5)
- HOXC6 (homeobox C6)
- HSPA8 (heat shock protein family A (Hsp70) member 8)
- IDI1 (isopentenyl-diphosphate delta isomerase 1)
- IGFBP4 (insulin like growth factor binding protein 4)
- KEAP1 (kelch like ECH associated protein 1)
- KRT7 (keratin 7)
- LASP1 (LIM and SH3 protein 1)
- LSM6 (LSM6 homolog, U6 small nuclear RNA and mRNA degradation associated)
- LXN (latexin)
- MALL (mal, T cell differentiation protein like)
- MBD2 (methyl-CpG binding domain protein 2)
- MBNL1 (muscleblind like splicing regulator 1)
- MEGF9 (multiple EGF like domains 9)
- MELK (maternal embryonic leucine zipper kinase)
- MET (MET proto-oncogene, receptor tyrosine kinase)
- MKI67 (marker of proliferation Ki-67)
- MRPL12 (mitochondrial ribosomal protein L12)
- MRPS12 (mitochondrial ribosomal protein S12)
- MRPS2 (mitochondrial ribosomal protein S2)
- MSH6 (mutS homolog 6)
- MYBPC1 (myosin binding protein C1)
- NEK7 (NIMA related kinase 7)
- NXN (nucleoredoxin)
- PAX8 (paired box 8)
- PCNA (proliferating cell nuclear antigen)
- PDS5A (PDS5 cohesin associated factor A)
- PEG10 (paternally expressed 10)
- PFKP (phosphofructokinase, platelet)
- PLK1 (polo like kinase 1)
- POLE2 (DNA polymerase epsilon 2, accessory subunit)
- POP4 (POP4 ribonuclease P/MRP subunit)
- PROM1 (prominin 1)
- PSMG1 (proteasome assembly chaperone 1)
- PUF60 (poly(U) binding splicing factor 60)
- RAB14 (RAB14, member RAS oncogene family)
- RACGAP1 (Rac GTPase activating protein 1)
- RCHY1 (ring finger and CHY zinc finger domain containing 1)
- S100A10 (S100 calcium binding protein A10)
- SETD5 (SET domain containing 5)
- SLC16A3 (solute carrier family 16 member 3)
- SLC25A4 (solute carrier family 25 member 4)
- SLC7A1 (solute carrier family 7 member 1)
- SPTLC2 (serine palmitoyltransferase long chain base subunit 2)
- SRSF3 (serine and arginine rich splicing factor 3)
- TBC1D4 (TBC1 domain family member 4)
- TCIM (transcriptional and immune response regulator)
- TGFBR2 (transforming growth factor beta receptor 2)
- TIMM9 (translocase of inner mitochondrial membrane 9)
- TLCD3A (TLC domain containing 3A)
- TMEM100 (transmembrane protein 100)
- TMPO (thymopoietin)
- TNS1 (tensin 1)
- TOP2A (DNA topoisomerase II alpha)
- TPM1 (tropomyosin 1)
- TPX2 (TPX2 microtubule nucleation factor)
- TRAPPC3 (trafficking protein particle complex subunit 3)
- TST (thiosulfate sulfurtransferase)
- TUBB2A (tubulin beta 2A class IIa)
- TUBB3 (tubulin beta 3 class III)
- TUBB4B (tubulin beta 4B class IVb)
- TXNDC9 (thioredoxin domain containing 9)
- TXNRD1 (thioredoxin reductase 1)
- UBE2C (ubiquitin conjugating enzyme E2 C)
- UBE2S (ubiquitin conjugating enzyme E2 S)
- UBR7 (ubiquitin protein ligase E3 component n-recognin 7)
- USP1 (ubiquitin specific peptidase 1)
- VRK1 (VRK serine/threonine kinase 1)
- XBP1 (X-box binding protein 1)
- ZDHHC6 (zDHHC palmitoyltransferase 6)
- ZNF185 (zinc finger protein 185 with LIM domain)

Set: LJP006 HA1E 24H-PF-562271-10
